Set: Cbl Cbl-B Dko Genotypes GSE130527 2
Species: Mus musculus
Database: Enrichr library RNAseq Automatic GEO Signatures Mouse
Study: GSE130527
Set type: genes differentially expressed between conditions of a GEO RNA-seq study

Up-regulated or higher (249):
A530064D06RIK, Abca1, Acod1, Acot7, Acp2, Acsl1, Acy1, Adam17, Adgrl2, Agpat4, Amotl1, Anln, Anpep, Arhgef18, Aspm, Ass1, Atp2b4, Aurka, B4galt5, Bbx, Bcl2a1b, Bcl3, Birc3, Bst1, Bub1,
C3, C5ar1, C5ar2, Card11, Cav1, Ccl2, Ccl7, Ccl9, Ccna2, Ccnb1, Ccnb2, Ccr1, Ccr5, Cd200, Cd40, Cd82, Cdc42ep4, Cdh1, Cdk1, Cdk6, Cenpe, Cep162, Cgnl1, Cip2a, Clec4e,
Clec5a, Col18a1, Col4a1, Col4a2, Coxfa4l3, Ctsh, Cxcl10, Cxcl16, Cxcl2, Cyb5r4, Cybb, Cyria, Dhx34, Dnajc10, Dnmt3a, Dppa3, Ebi3, Ehd1, Eif2s3x, Emilin2, Eps8, Ergic1, Espl1, Ets1, Eya1,
Fam162a, Fam20c, Fgd2, Fgr, Fkbp9, Flnb, Flrt3, Flt1, Fmnl2, Gas7, Gask1b, Gbe1, Gm10693, GM14548, Gm15387, Gm26992, Gna13, Gpr132, Gpr137b, Gpr141, Gpr84, Gprc5b, Gramd1b, Grap2, Grk3,
Gsap, Gvin3, Hat1, Hdgf, Hif1a, Hmga1, Hmgb1, Hmmr, Cpd, Hspa8, Icam1, Ier3, Ifrd1, Igf2bp3, Igf2r, Igsf6, Ikbke, Il13ra1, Il1rn, Il2rg, Iqgap3, Jpt2, Kif11, Kif20a, Kif23,
Kntc1, Kpna2, Lancl2, Lilra6, Lipn, Lpp, Lrp12, Ly6a, M6pr, Mapkapk2, Marcksl1, Mboat1, Mcoln2, Mcoln3, Meis3, Met, Mgst2, Mid1, Mix23, Mki67, Mllt6, Mmp14, Mtmr14, Myadm, Mybbp1a,
Nadk, Ncoa4, Ndc1, Nectin1, Neo1, Nes, Nfkb2, Nfkbia, Nfkbie, Nod1, Nod2, Npc1, Nqo1, Nxpe1-ps, Odc1, Palld, Pclaf, Pde4b, Pde8a, Pdpn, Phf19, Pilra, Pim1, Pira2, Pisd,
Pkig, Plk1, Plxna1, Ppfibp1, Ppp1r12b, Prc1, Prr11, Pstpip2, Racgap1, Ralgds, Rassf8, Rbks, Relb, Rgl1, Rassf4, Rnd3, Rnf26, Sae1, Sc5d, Cd36, Sdc1, Sdc3, Sdc4, Sel1l3, Sema4b,
Septin9, Serinc3, Sh3bgrl2, Slc11a2, Slc13a3, Slc15a2, Slc1a5, Gda, Slc4a7, Smc2, Smc4, Socs3, Sod2, Spag5, Spint1, Src, St3gal1, Stom, Stx11, Sulf2, Sun2, Syne3, Tagln2, Tarm1, Tfec,
Tiam2, Timp2, Tlr2, Tmem254, Tnf, Tnfaip2, Tnfaip3, Tnip1, Top2a, Tpm4, Traf1, Traf3, Treml6, Ube2c, Ube2s, Uchl1, Usp1, Usp25, Utp20, Vasp, Vcan, Vcl, Zc3h12c, Zmiz2

Down-regulated or lower (250):
Abca5, Abcd2, Abhd12, Abhd15, Abhd3, Ada, Adam8, Adamts10, Ago4, Agpat3, Akr1a1, Alad, Amz1, Ankrd29, Apbb1ip, Aph1c, Apobec1, Por, Arhgap24, Arhgap25, Arhgef40, Arsb, Asap2, Ascc2, Atp10d,
Atp1a3, Atp6v1a, Avl9, BC005537, BC037034, Bckdhb, Bcl2a1d, Bcl6, Bhlhe41, Bmyc, Btbd9, Cables1, Cadm1, Camk2b, Capn1, Cbl, Cd163, Cd276, Cd28, Cd300ld3, Cd59a, Cd74, Cdk5rap1, Cdkn2b, Cebpa,
Cep85, Cerk, Cers4, Cfh, Chd9, Clec16a, Cmah, Cnbd2, Cox18, Crebrf, Csnk1e, Ctla2a, Ctla2b, Ctsa, Ctsb, Ctsd, Cttnbp2nl, Cx3cr1, Cxcl14, Cxcr4, Cyth4, Daglb, Ddx3y, Dmpk, Eif2s3y,
Elavl4, Enc1, Erc1, Ero1a, Fam234a, Fbxl20, Fgd3, Filip1, Fosb, Fth1, Fzd7, Fzd8, Galnt11, Gdf3, Glis3, Glo1, Glo1-ps, Gm11868, Gm12543, Gm15280, Gm15459, Gm21596, Gm2427, Gm26712, Gm7887,
Gm8355, Gmpr, Gpr34, Gpsm3, Greb1l, Gstm1, Gyg1, H2-Aa, H2-Ab1, H2-Eb1, H2ac1, Hbp1, Hdhd3, Hexb, Hhex, Hmga1b, Hmox1, Hpgd, Hs3st3b1, Hsd17b11, Ica1, Ifi44, Ifi44l, Impact, Itm2c,
Itpr3, Kank2, Kdm5b, Kdm5d, Klc4, Lama3, Lifr, Lrrc8e, Ltc4s, Luzp1, Lyz2, Maml3, Map1a, Mcam, Me3, Mef2a, Mfsd6, Mical1, Miga1, Mpeg1, Mthfsl, Mxd4, Myo6, Nanos1, Nceh1,
Necap1, Nectin3, Nnt, Nptx1, Nrip1, Nt5e, Nxpe4, Nxpe5, Olfm1, Orm2, Pakap, Pan3, Parvg, Pbxip1, Pdlim5, Pfkfb3, Pgap6, Pip4k2a, Pkm, Plau, Plbd1, Plcb4, Plekhh2, Plekhm1, Plxdc2,
Plxnd1, Pnpla6, Poglut1, Ppp2r1b, Ppt1, Prkar1a, Pstpip1, Ptch1, Ptgr1, Ptpra, Rab28, Rab7b, Rap2a, Rasgrp3, Rdh10, Reps2, Rexo2, Rgs10, Rnase4, Rnf26rt, RP23-74O12.8, Rsrp1, Rtn4rl1, S1pr2, Satb1,
Sbk2, Sgpl1, Sik2, Slc17a5, Slc26a11, Slc27a4, Slc2a3, Slc35f6, Slc37a2, Slc40a1, Slco2b1, Smim14, Sort1, Srpk2, Stard13, Stxbp1, Susd3, Syngr1, Tal1, Tbc1d16, Tbc1d23, Tecpr1, Timmdc1, Tlr13, Tmem160,
Tmem59, Tmem64, Tmt1a, Tob1, Tox2, Tpbg, Tpbgl, Trem2, Trf, Trp53inp1, Trp53inp2, Tsc22d1, Tuba1a, Tut7, Tyms, Ube2b, Ulk2, Uty, Vsir, Washc2, Wipi1, Wls, Wwp1, Ypel3, Zbtb16
